Organism: Mus musculus
Source: Enrichr library RummaGEO DrugPerturbations 2025
Set type: genes differentially expressed after treatment with a drug or compound
Resource: https://rummageo.com/

Up-regulated or higher (955):
Aars1, Abca5, Abcc1, Abcc5, Abcg1, Abhd17b, Abhd18, Abhd8, Abtb1, Abtb2, Acacb, Acap2, Acbd3, Acss1, Acss2, Acvr2a, Acvrl1, Adamts1, Adamtsl5, Adipor1, Adm, Adnp2, Afap1, Aff1, Afg3l2,
Ago2, Ak4, Akap8l, Akip1, Akt1s1, Aktip, Aldoa, Alkbh5, Alms1, Ampd3, Amz2, Ank2, Ankrd24, Ankrd33b, Ankrd37, Ankrd45, Ankrd50, Anpep, Anxa5, Aopep, Ap3m2, Apbb2, Aplp1, Appl2, Por,
Arhgap10, Arhgap24, Arhgap28, Arhgef10, Arhgef3, Arid5b, Arih2, Arl5b, Armcx6, Arnt, Arrdc3, Asph, Atf1, Atf3, Atg12, Atg13, Atg14, Atg2a, Atl2, Atosa, Atosb, Atp11b, Atp1b3, Atp6v0d2, Atp6v1a,
Atp6v1b2, Atp6v1c1, Atp6v1d, Atxn1, Atxn7l2, Axdnd1, B4galt5, Bag3, Baz2b, Bbc3, Bcl11b, Bcorl1, Bend4, Best1, Bhlhe40, Bhlhe41, Blvrb, Blzf1, Bmal1, Bnip3, Brd2, Brd8, Brpf3, Bsdc1, Bsg,
Btd, C3ar1, Cage1, Calcoco1, Camk2n1, Camsap1, Caprin2, Card19, Castor1, Casz1, Cbarp, Cbfa2t2, Cbll1, Cbx2, Ccdc117, Ccdc141, Ccdc57, Ccdc9, Ccl25, Ccng2, Cd109, Cd14, Cd200, Cd274, Cd300lb,
Cd81, Cd9, Cdkn1c, Cdo1, Cdr2, Cebpb, Celsr3, Cep170b, Cgref1, Chd1, Chd2, Chd7, Chpf2, Cipc, Cited2, Ckb, Clasp1, Clcf1, Clcn2, Clec4d, Clip2, Clk3, Clk4, Clmp, Cln8,
Cndp2, Cnksr3, Cnnm2, Cnot12, Cog3, Col20a1, Cpeb2, Cpeb3, Cpeb4, Cpm, Cpsf7, Cracr2a, Creb5, Crebl2, Crebrf, Creg1, Crem, Cry2, Csnk1g3, Csrnp1, Csrnp2, Cstb, Ctif, Ctns, Ctsb,
Ctsl, Cxcr4, Cyb5a, Cystm1, Daam1, Dcaf1, Dcaf10, Dcaf12, Dcaf5, Dcbld2, Dcph1, Dcun1d4, Ddit3, Ddit4, Dedd2, Dennd11, Dgat1, Dgke, Dhx40, Disp1, Dnaja1, Dnajb1, Dnajb4, Dnajb6, Dnmt3a,
Dok7, Dop1b, Dtnb, Dusp1, Dusp10, Dusp13a, Dusp14, Dusp2, Dusp4, Dusp8, Dync1li1, DYNLT2, Dyrk1b, E4f1, Eaf1, Edem2, Egln3, Eif1b, Eif4ebp1, Eif5b, Ell, Emp1, Eno2, Epc1, Epg5,
Ephx1, Epm2a, Eps8, Ercc6, Ern1, Ero1a, Esd, Etfrf1, Ets1, Exoc6b, Fabp4, Faf2, Fam110c, Fam117a, Fam162a, Fam219a, Fam234a, Fbf1, Fblim1, Fbxl12, Fbxo10, Fbxo21, Fbxo30, Fbxo32, Fbxo34,
Fbxo36, Fbxw7, Fem1b, Fem1c, Fgd6, Fgfrl1, Fhip1b, Fignl2, Flrt3, Flvcr1, Flywch1, Fnip2, Focad, Fosl1, Fosl2, Foxj3, Foxn3, Foxo1, Foxr1, Fpgt, Frat1, Frat2, Frmd6, Frs2, Frs3,
Fth1, FTL, Fxr2, Fzd5, Fzd7, Gab1, Gab2, Gabarapl1, Gabpb1, Gadd45a, Gadd45b, Gadd45g, Galnt6, Garin1a, Gas6, Gbe1, Gch1, Gclc, Gclm, Gde1, Gdf15, Gfpt1, Gfpt2, Gipr, Git1,
Gla, Gls2, Glul, Gmeb2, Gna13, Gnb5, Gnpnat1, Golga3, Golga4, Golga5, Golgb1, Golim4, Gorab, Got1, Gpat4, Gpatch3, Gpbp1l1, Gpcpd1, Gpnmb, Gpr137b, Gprc5a, Gpsm1, Gpt2, Gramd1c, Gramd2b,
Grina, Grk5, Gsk3b, Gss, Gtf2b, Gtpbp6, Gzf1, Hapstr1, Hax1, Hbegf, Hbp1, Heatr5a, Hephl1, Hgsnat, Hic2, Hid1, Higd1a, Hilpda, Hk2, Hk3, Hmox1, Hnrnpc, Homer3, Hook2, Hp1bp3,
Hsd3b7, Hsf2, Hsp90aa1, Hspa1a, Hspa4l, Hspa5, Hspa8, Hspb1, Hsph1, Htatip2, Hyal1, Hyal2, Hycc1, Icosl, Ier3, Ier5, Ifrd1, Igf1r, Igf2bp2, Ikbkg, Il11ra1, Il18bp, Il20rb, Il7r, Impact,
Impdh1, Inca1, Ing2, Inhba, Inpp5a, Insig1, Insl6, Ints12, Ipo9, Iqcb1, Iqck, Iqsec1, Irak2, Irf2bpl, Ist1, Itgb3, Ivd, Jcad, Jmjd6, Jmy, Jun, Junb, Kansl2, Kat6b, Katnbl1,
Kazn, Kbtbd2, Kcmf1, Kcnc3, Kctd21, Kctd6, Kctd7, Kdm3a, Kdm4b, Kdm5b, Kdm6b, Kif13b, Kif2a, Kif3a, Kif3c, Klf11, Klf6, Klhl12, Klhl21, Klhl24, Klhl7, Kpna4, Ktn1, Lamc1, Laptm4b,
Larp1b, Layn, Ldlrap1, Lhfpl2, Lhfpl4, Lmbrd1, Lmtk3, Lonp1, Lonrf1, Lonrf3, Lpin2, Lrp6, Lrrfip2, Lzts3, Mad2l1bp, Mafg, Mafk, Maoa, Map1lc3a, Map3k8, Mapk6, Mapk7, Mapkbp1, Marchf9, Mcfd2,
Mdfic, Mdm2, Metap1, Metrnl, Mettl17, Mettl27, Mettl6, Mgarp, Midn, Mief1, Mier3, Mif, Mims1, Mindy1, Mip, Mknk2, Mllt3, Mmp12, Mmp13, Mmp19, Mnt, Mob2, Mocos, Mok, Mpg,
Mpv17l, Mrgbp, Mrps6, Msantd3, Msantd4, Mtfr1, Mtnr1b, Mxi1, Mylip, Myof, Naa80, Nabp1, Nadk2, Naglu, Nampt, Napa, Napb, Napepld, Napg, Narf, Nat9, Nbeal1, Nbr1, Ndel1, Ndfip2,
Ndrg1, Necap1, Nfil3, Nfkbib, Nfx1, Nhlrc3, Niban2, Ninj1, Nmrk1, Nos2, Npc1, Npepps, Npy, Nr1d1, Nr1d2, Tec, Nr6a1, Nrbf2, Nrbp2, Nsrp1, Nt5dc3, Nub1, Numb, Numbl, Nup50,
Nup62, Nup98, Oaz2, Oga, Optn, Ormdl3, Osbpl9, Oser1, Osgin2, Osm, Otud7b, Oxct1, P2ry2, P3h1, P4ha1, P4ha2, Pacsin3, Pals1, Parp6, Parvb, Patl1, pc, Pcdh1, Pcmtd2, Pcnx1,
Pcyt1a, Pde2a, Pde7a, Pde8b, Pdhx, Pdia4, Pdp1, Pdpn, Pdxp, Peds1, Peli1, Pelo, Per1, Pfkfb3, Pfkl, Pgam1, Pgk1, Pgm1, Phaf1, Phf1, Phf13, Phf3, Phlda1, Phospho1, Pi4k2a,
Pi4k2b, Pias4, Pik3cb, Pim1, Pim3, Pip5k1a, Pkdcc, Pkm, Pkp2, Pkp4, Pla2g15, Pla2g6, Pla2g7, Plcd1, Pld3, Plekha8, Plekhm2, Plekho2, Plin3, Plk2, Plk3, Plpbp, Plpp3, Plxna2, Pnrc1,
Pon1, Pou6f1, Ppard, Ppargc1b, Ppfia3, Ppfibp2, Ppme1, Ppp1r13l, Ppp1r15a, Ppp1r3b, Ppp2r2a, Prdm10, Prdm2, Prdx1, Prdx5, Prepl, Primpol, Prkab2, Prmt2, Procr, Proser2, Prpf40b, Prune1, Psen1, Psmd11,
Psmd4, Psmd5, Psmd8, Psrc1, Ptch1, Ptger2, Ptges, Ptgr1, Ptgs2, Ptpn23, Pttg1ip, Pmp22, Pygm, Qrich2, R3hdm1, Rab20, Rab3gap2, Rab7b, Rabac1, Rabgef1, Rabggtb, Rad54l2, Ralgapa2, Ralgps1, Rapgef2,
Rapgef3, Rasgef1a, Rasgef1b, Rassf1, Rassf3, Rassf8, Rbbp6, Rbm15, Rbpms, Rc3h1, Rcan1, Rcbtb2, Rcor2, Rdh11, Rdh12, Rdh13, Rell1, Repin1, Retreg2, Rffl, Rgcc, Rgl1, Rgs1, Rhbdf1, Rhob,
Rhobtb1, Rhou, Rhov, Rhpn2, Rilpl2, Ring1, Ripk2, Rlf, Rlim, Rmnd1, Rnf146, Rnf149, Rnf185, Rnf216, Rora, Rps27a, Rps6ka2, Rsbn1, Rsf1, Rsrc2, Runx2, Rusc2, Rxylt1, Rybp, S1pr3,
Safb2, Samd11, Samd8, Saraf, Sars1, Saxo4, Sbds, Scaf4, Sccpdh, Scpep1, Sdc1, Sdcbp2, Sde2, Sec24d, Sema4f, Sema4g, Senp2, Serinc5, Sertad1, Sestd1, Sap130, Sfmbt1, Sgcb, Sgk1, Sgpl1,
Sgtb, Sh2b2, Sh3gl1, Sik1, Sik3, Simc1, Sipa1l2, Six4, Slamf7, Slc11a1, Slc11a2, Slc15a4, Slc16a1, Slc16a3, Slc17a5, Slc18a1, Slc19a2, Slc22a4, Slc23a2, Slc25a33, Slc25a44, Slc25a51, Slc26a1, Slc26a11, Slc26a6,
Slc27a4, Slc2a1, Slc30a1, Slc35b3, Slc35e4, Slc35f6, Slc38a12, Slc38a7, Slc3a2, Slc40a1, Slc41a2, Slc45a3, Slc49a4, Slc67a2, Slc6a8, Slc6a9, Slc7a11, Lat2, Slc8b1, Slc9a8, Smad4, Smad7, Smap1, Smg6, SMIM47,
Smox, Smtn, Snrnp48, Snta1, Snx29, Soat1, Socs3, Socs6, Sos1, Sowahc, Spart, Sphk1, Spry2, Spsb4, Sptlc2, Spty2d1, Sqor, Sqstm1, Sra1, Src, Srfbp1, Srgn, Srp68, Srsf11, Srxn1,
Ss18l1, St3gal1, Stac2, Stam2, Ston2, Stub1, Stx11, Stx1a, Stxbp1, Stxbp5, Suco, Swt1, Syk, Taf7, Tanc2, Tank, Tapt1, Tax1bp1, Tbc1d10a, Tcp11l2, Tent4b, Tent5c, Tes, Tex264, Tgif1,
Thap4, Thra, Tiparp, Tk2, Tlcd2, Tmco6, Tmem120a, Tmem140, Tmem192, Tmem248, Tmem26, Tmem267, Tmem38a, Tmem87b, Tmod1, Tmx4, Tnfaip2, Tnfrsf12a, Tnfrsf9, Tnfsf4, Tnfsf9, Tollip, Tom1, TP53BP2, Tpd52,
Tpi1, Tpst2, Traf6, Tram2, Trib3, Trim62, Trip10, Trp53inp1, Trpm4, Trrap, Tsc22d2, Tsc22d3, Tspan5, Tspyl2, Ttc12, Ttc17, Ttc33, Ttl, Ttyh2, Tubb4a, Tulp3, Tut4, Txn1, Txnrd1, Txnrd3,
Ubap1, Ube2h, Ube2j2, Ube2o, Ube4a, Ubr4, Ubxn4, Uchl1, Ufd1, Ugdh, Uhrf2, Ulk1, Ulk3, Urgcp, Usp37, Uvssa, Vasn, Vegfa, Vipr2, Vmp1, Vps37b, Vps37c, Vps8, Vwf, Wasl,
Wdfy1, Wdr45, Wdr91, Wfs1, Whamm, Wipf2, Wipi1, Wipi2, Wnk2, Wsb1, Xpo6, Xylt1, Yju2b, Ypel2, Ypel5, Zbtb10, Zbtb11, Zbtb2, Zbtb21, Zbtb26, Zbtb39, Zbtb43, Zc3h10, Zc3h11a, Zc3h13,
Zcchc4, Zdhhc12, Zdhhc18, Zeb2, Zfand2a, Zfand5, Zfp12, Zfp143, Zfp28, Zfp382, Zfp451, Zfp503, Zfp639, Zfp703, Zfp746, Zfp775, Zfyve1, Zkscan5, Zmym6, ZNF25, ZNF292, ZNF395, ZNF707, Zpr1, Zranb1,
Zscan18, Zscan20, Zswim4, Zswim6, Zwint

Down-regulated or lower (1402):
Arhgap1, Tap1, Lig1, Irak4, Ucp2, Ptpn6, Map4k1, Fgd2, Themis2, Tasl, Asah1, Nfkbie, Plcl2, Usp25, Rad51ap1, Taf9b, Fundc2, Bmp1, Cep68, Pclaf, Coa5, Phactr2, Coro1c, Htr7, Dnaaf10,
Mbnl3, Nfe2, Aldh18a1, Cabin1, Ndufb1, Stap1, Sting1, Rack1, Als2cl, Mta2, Kpnb1, Tifab, Lpcat4, Snx5, Islr, Rigi, Ssrp1, Bin3, Rab29, Hrh2, H1f10, Rnf150, Pea15a, Agps, Acox3,
P2ry6, Jaml, Rps4x, Map3k4, H2az1, Zdhhc3, Il21r, Elmo2, Mras, Pip5k1c, Tgfbr3, Prex1, Dstn, Dmpk, Naa38, Atp2a2, Tep1, Gpr82, HLA-DOB, Bin2, Kynu, FCGR1A, Ctnnbip1, Ranbp1, Higd2a,
Hr, Lipe, Tyk2, Hmgn2, Rps25, Fam3c, Leprot, Niban1, Rab5c, Pcna, Mecr, Fam217b, Pwwp3a, Ly86, Capza1, Parp11, Cacng8, Rpa2, Rgs19, Svil, Lage3, Tmem147, Snx12, Cox7b, Taf10,
Loxl1, Gpr171, Gnai2, Nat10, Acsf3, Igflr1, Prune2, Plekhg5, Hgfac, Atp5f1a, Atp8b4, Cdca2, Ciao2a, Nfatc1, Dip2c, Rasal3, Rab19, Eml4, Slc66a3, Serf2, Camk1, Cnn2, Minpp1, SERHL2, Rnpep,
Hnrnpf, Arhgdib, Macir, Coro1a, Mppe1, Atp5mf, Txnip, Prpf8, P2rx5, Ehbp1l1, Snrpd1, Mybbp1a, Pdap1, Hspg2, Oxct1, Slc31a2, Vipr1, Erap1, Sorl1, Rufy1, Sf3b3, Cyb561a3, F2rl2, Rtn1, Ndufa9,
Naga, Ppfia4, Ap3b1, Cetn2, Tmem9b, Ssbp4, Ensa, Arpc5, C1qc, Mitd1, Napsa, Lyl1, C1d, Stk32c, Blmh, Alox5ap, Scamp2, Slc7a8, Ap2s1, Nckap1l, Polr2m, Man2b1, Ptx3, Manba, Sumf1,
Arhgap33, Tk1, Mcm6, Arf3, Adora3, Itpripl2, Dna2, Lrpprc, Eif4ebp2, Fcer1g, Gnpat, Fads3, Sec61b, Ttc7, Itpr1, Wdr41, Nvl, Dlg1, Kcnj10, Rab3d, Slc16a14, Fzr1, Rassf2, Rps7, Ccdc88b,
Rab32, Hmgb3, Ccnd1, Adam15, Myd88, Fasn, Nfam1, Chtf18, Cmtm6, Stn1, Tfdp1, Dock1, Crip1, Ncapd3, C1qa, Ppm1f, Sptssa, Cct2, Dkkl1, Sfxn1, Traf3ip3, Polr3k, Mefv, Igsf10, Rgs3,
Pabpc1, Ppm1g, Prkar2a, Prps2, Lman2l, Fignl1, Chn2, Kctd20, Nhp2, Glipr2, Zfp672, Recql, Taf11, Cox6c, Phldb2, Stoml2, Galm, Hmgb1, Dtx3l, Mcm2, Park7, Srsf9, Sdad1, Synj2, Ppp1r3d,
Eogt, Calm3, Eif3m, Plxdc1, Acad9, Arb2a, Grk6, Cep83, Smpdl3b, Svep1, Chlsn, Ccdc50, Cbfa2t3, Fosb, Pacsin2, Khdrbs1, Il2rg, Arhgap4, Heg1, Lrr1, Skap2, Psme1, Mob1a, Arhgap15, Tgfbr2,
Trp53i11, Ass1, Lta4h, Actl6a, Scimp, H2ax, Nckap1, Aurkb, Sf3b5, Dazap2, Serpine1, Tnfaip8l3, Trerf1, Lgals9, Prdx2, Luzp1, Snu13, Pigs, Pdgfb, Akt1, Cyp51, Psph, Rap1gds1, Nectin4, Ppp5c,
Kpna2, Rpl32, Mvb12b, Entpd1, Gcnt2, Rps6ka4, Tiam2, Ctnnd1, Anxa3, Actg2, Sdhc, Pelp1, Tbxas1, Mcm4, Endod1, Col1a2, Lmo1, Cpsf3, Klhl5, Prep, Yeats4, Tuba1b, Selplg, Dtl, Mthfd1,
Rcc2, Kif22, Dctpp1, Sall2, Srsf6, Lsp1, Rpl36a, Rpl36al, Wdr86, Il6ra, Slc35e1, Mob3a, Gsdmd, C2cd5, Man2a2, Itga11, Fem1a, Kctd10, Tbc1d10c, Cox8a, Eif4b, Dek, Ech1, Acot6, Cfl1, Atp6v0a1,
Kmo, Fbn1, Timm22, Arpp19, Itgax, Pigp, Il16, Mfng, Dele1, Mlh1, Aldh1l1, Xrcc6, Unc119, Tspan2, Gtf2i, Wdfy2, Clta, Timm10b, Parp8, Yars1, Tm2d2, Ube2e3, Il1rl2, Hectd3, Dffa,
Rps2, Lsm7, Ndufb7, Tcp1, Topbp1, Papola, Lmo2, Evi2a, Jak2, Sparc, Umps, Kctd14, St3gal4, Gdi2, Egr3, Grk3, Dhx9, Zfp467, Agap2, Cs, Prkd2, Hnrnpm, Cotl1, Kcnk6, Kctd12,
Pigz, 2900026A02Rik, Celf2, Tagln2, Synrg, Asgr2, Pag1, Enah, Smarcd2, Slc2a6, Rexo2, Ogfr, Haus5, Fcgrt, Shmt2, Pnpo, Tlr9, Dnajc9, Cux1, Gapt, E2f2, Amotl2, Ank, Thtpa, Mapkapk3,
Arhgef2, Acp2, Pxmp4, Dbt, Anxa6, Lyn, Ndufb8, Itgae, Tbcd, Lrrk2, Enc1, Mtch1, Atp6ap1, Ralb, Ints10, Psmg4, Rrp9, Rgs14, Elk3, Pold2, Ash2l, Syt9, Pacsin1, Hcfc1, Gpr183,
Rhoa, Ky, Synpo, Hsd17b4, Gna15, Gskip, Rgs10, Ttc13, Flna, Snrpd3, Ctbp1, Ehd4, Zmpste24, Gng10, Nmral1, Gsn, Ccar2, Spata13, Dscam, Birc5, Itgam, Qars1, Pomp, Atp5me, Ciita,
Ubl3, Cdk1, Plek2, Crybg1, Gpr85, Suclg1, Ferry3, Hhex, Eif3h, Evl, Prr33, Smc1a, Rbm19, Ccdc86, Etv5, Dock2, Tacc1, Pfn1, Bcor, Acta2, Rab8a, Gpr160, Syt13, Rpl23, Mgat2,
Slc52a3, Nostrin, Ints4, Msr1, Pa2g4, Tnfsf8, Arhgap30, Galnt1, Trim47, Vrk1, Eef1g, Zfp706, Rad54l, Pygo2, N4bp3, Adgre5, Peli2, Pex7, Tsr1, Dck, Copz1, Cep19, Ap1b1, Cdc37, Abracl,
Parp12, Lmo4, Wdr76, Cbx5, Ube2l6, Ccne1, Ramp1, Tmed10, Rps8, Pdk3, Haspin, Uba1, Uba2, Josd1, Ehd2, Maf, Gng2, Gnb1, Cyrib, Rpn1, Csf1r, Ift52, E2f7, Marchf1, Fgl2, Sf3b2,
Rnase4, Pnp, Atp6v1f, Rps6ka3, Slk, Rfc4, Fen1, Ppp1r9b, KIAA1217, Vps36, Spi1, Nek6, Eftud2, Mgat4a, B3gnt7, Dock8, Gpr84, Evi2b, Ppp1r8, Ptprj, P2ry13, Reep5, Fbln2, Tma7, Slc25a45,
Eif2d, Ppp1r3e, Cog5, Msn, Riox2, Gprc5c, Gfra2, Col3a1, Map2k4, Pop1, Paqr4, Abcd1, Camkk2, Kif26b, Ipo11, Bbln, Exosc5, Col1a1, Mrps15, Myadm, Akt2, Tcf3, Nherf2, Tmem154, Agfg2,
Eml3, Rrm1, Eps15, Cpsf2, Gcnt1, Serbp1, Acsl5, Hdac1, Ptma, Polr2f, Myo7a, S100a10, Elovl5, Arpc2, Mrpl20, Card11, HLA-DOA, Orai2, Rpl21, Ubash3b, Tmem37, Ahrr, Rin3, Dhrs9, Cemip,
Ube2l3, Rbm15b, Mtmr4, Ipo9, Itga1, Ppp1ca, Dkc1, Heatr1, Denr, Pcdha6, Arhgap9, Pxn, S100a6, Lratd2, Pdcd6ip, Pcolce, Stat1, Ncapd2, Top2a, Lsm2, Gdpd5, Sh3kbp1, Rnase6, Msh2, Bahcc1,
Klhdc4, Cdc42se2, Nf2, Ada, Sdhd, Cad, Fyb1, Ola1, Atp8b2, Srm, Tomm7, Eif4g1, Hsbp1, Il17ra, Capzb, Dnajb11, Nup85, Rps6ka1, Tor1aip1, Fam219b, Cdk2ap1, Atp5mj, Rnf144b, Echdc1, Spaca9,
Tpm3, Sulf1, Dpy19l1, Pdgfrb, Nedd4, Itpkb, Selenot, Sirpa, Cd52, Lst1, Pid1, Rbm3, Fes, Ska2, Anp32e, Lrrc25, Cap1, Axl, Klf8, Uqcr10, Cd24a, Aqr, Mob3b, Rbbp7, Btk,
Slc10a7, Mical2, Atic, Farsb, Lcp1, Ncaph, Wdr36, Itgal, Sae1, Il2ra, Il13ra1, Vasp, Mfhas1, Arhgap19, Prkacb, Epsti1, Irag2, Vapb, Actr3, Nudcd2, Rnf6, Fads1, Fam168b, Tlk1, Tnfaip8,
Arrb2, Gpd1l, Pkn1, Pak1, Arpc4, Prpf31, Exoc6, Hrh1, Sh3bp1, Abhd16a, Nmi, Pou6f1, Cdca7l, Hnrnpa2b1, Milr1, Mylk, Fam168a, Jpt2, Exoc4, Uggt1, Parp1, Nt5c3b, Scrn2, Ncbp2, Ddx46, Cd34,
Fkbp5, Rwdd1, Osgep, Lacc1, Tsnax, Fmnl1, Mrpl36, Uqcrq, Gmip, Nlrp1a, Cenpb, Sash3, Olfm1, Mycbp2, Naaa, Actb, Cstf2, Fcrl2, Galnt4, Cnp, Tm7sf3, Relt, Grap2, Mapk14, Extl2,
Zfp710, Mrps14, Poc1a, Psmb10, Slamf9, Degs2, Limd2, Htra3, Cdc42ep3, Psme2, Ltb, Card9, Igsf9, Hnrnpa3, Prim1, Galnt3, Cdk6, P2ry14, Nop10, Rsu1, Cryl1, Rpn2, Gramd4, Ankle1, Cdc6,
Mtbp, Bnip2, Cit, Rfc1, Shtn1, Zcchc24, Elovl6, Rab7, Asb2, Atp5pf, Tmem243, Ppfibp1, Hsd17b12, Pilra, Nudt21, Arsb, Itgb7, Scamp5, Cntln, Timm8b, Dpep2, Ccr2, Prkcb, Acat1, Itga6,
Klf7, Prima1, Snx3, Adgre1, Sdc3, Arhgef39, Lpcat2, Unc93b1, Coro2a, Etv3, Rab11fip4, Gng5, Coxfa4, Mrpl28, Psmb9, Atp5pd, Naca, Lpar3, Nbeal2, Mmp2, Gtf3c2, Cyp1b1, Was, Cops6, Nadk,
Ndufb2, Epb41l3, Wdfy4, Cxcl12, Aebp2, Mcemp1, Nagpa, Taok3, Lcp2, Marchf2, Cyb5b, Pitpna, Noa1, Fam120a, Zdhhc5, Dusp22, Rsrc1, Hfe, fh, Gtf2h5, Mag, Sh3tc1, Ywhab, Dcaf7, Cyth4,
Dnlz, Ptpn1, Ikbkb, Aldh1a2, Slc1a5, Brd9, Prkag1, Tcf20, G3bp1, Cenpx, Selenoh, Tns4, Abhd17c, Susd1, Tmsb4x, Rbl1, Ier2, Hnrnpr, Rfc5, Dis3l2, Marcksl1, Zhx1, Ptpn7, Sp100, S100a4,
Pald1, Phb1, Psd, Mbd2, Col5a2, Atp2a3, Ccn5, Tcof1, Socs5, Ap1ar, Slc37a1, Mbp, Apobr, Nmt1, Thg1l, Gpr155, Cdk2, Hacd4, Septin9, Fads2, Akap5, Gm2a, Adcy7, Depdc1b, Slc25a12,
St14, Slc35a4, Rpa1, Rbck1, Sdhb, Nrp2, C1rl, Stk4, Prcp, Ddx24, Rpl5, Ndufb5, Cntrl, Csrp1, Sgpp1, Gpr35, Csk, Tipin, Fam174c, Cox7a2, Gpx1, Aldh1b1, Rpl3, Il1rap, Fam43a,
Ints3, Slc46a3, Ccdc69, Atp5if1, Rars2, Treml2, Caprin1, Ndrg3, Nedd8, Bag1, Ncapg2, Plk1, Cyria, Actr2, Arap3, Tyms, Txlnb, Rps3, Rab5b, Frmd4a, Kif11, Glud1, Sema6d, Svip, Paqr7,
Atp5f1e, Pofut1, Eif5a, Mrpl54, Ndufb11, Cpap, Pde4a, Lima1, Frmd4b, Mcm5, Cyfip1, Sem1, Xpo7, Cd302, Ffar2, Phgdh, HLA-DMB, E2f8, Sema4a, Arhgap22, Aatk, Hadh, Aldoc, Ppp6r1, Mia2,
Snx2, Timeless, Ganab, Tomm22, Pccb, Nfatc2, Synj1, Vps26b, Alox5, Tm6sf1, Rpl35a, Snapc5, Syn1, Sla, Aff3, Cr1l, Nlrx1, Cd180, Eif2ak2, Ttf2, Piwil2, Rbm12, Cmklr1, Ndufs1, Exoc3,
Nlrp3, Fndc5, Wdr46, Rab35, Tagln, Esyt1, Abhd15, Fam234b, Klhl6, Scp2, Hexb, Urb2, Mansc1, Adora2b, Eid1, C1qb, Antxr2, Nptn, Fpr1, Trim44, Slc22a15, Rgs18, Ccdc12, Rab3il1, Glo1,
Eef1e1, Egr1, Clec5a, Idh3g, Cox7a2l, Rac2, Cox6a1, Parvg, Chml, Pes1, Ppil1, Ak3, Mad2l1, Sfxn2, Poc1b, Ints13, Abi3, HLA-DQA1, Glipr1, Slc35c1, Rbm43, Nab1, Rassf5, Tbc1d13, Cdca5,
Mis18bp1, Tgfbi, Ctnnd2, Tyrobp, Kti12, Chaf1a, Rpl6, Ssr4, Ptpn22, Sf3a1, Ube2n, Ptpro, Pdcd6, Ccl22, Naa40, Sdha, Tppp3, Arhgef1, Adra2a, Macroh2a1, Ltb4r1, H1f0, Pcyox1l, Rpl9, Inka2,
Srebf2, Hnrnpul1, Gas7, Pip4k2a, Rhobtb2, Cox5b, Snrpg, Fermt3, Tor4a, Gsap, Iqgap3, Myo18a, Plcb2, Hnrnpul2, Mpzl3, Ccnd3, Ino80c, Slc25a5, Hck, Ubtf, Dpp4, Dnmt1, Tbc1d5, Pgap2, Cct5,
Mrpl18, Pcca, Adipor2, Gid8, Ppm1m, Gbgt1, Fgr, Atp5f1c, Cdc42, Rasgrp1, Nrep, Mcm3, Rpl7, Tmem160, Cd48, Dhcr24, Atp10a, Kif3b, Il1b, Mycl, Pip4k2b, Degs1, Rpl4, Casp7, Mbnl1,
Nono, Rin2, Rassf4, Tiam1, Pygl, Sgk3, Batf2, Wdr77, Ndufa13, Ppp1r21, Cdca8, Il18rap, Arpc1b, Kntc1, Spcs1, Flnc, Rpl30, Kat2a, Calm2, Slc8a1, Tcf19, Samd9l, Uqcrc2, Polb, Spint1, Brd7,
Snrpf, Ebi3, Prim2, Ptger3, Adam23, Srp14, Prkch, Uhrf1, Nudt19, Lpgat1, Myo1f, Ccl17, Anapc5, Trappc14, Septin6, Bckdk, Ccn4, Phb2, Dusp6, Fli1, Fbln5, Iars1, Rfx5, Dmac1, Shc1,
Rhoh, Patz1, Ctsc, Nsdhl, Top2b, Haao, Lrrc8c, Brk1, Cep85, Tbc1d16, Ywhah, Eef1a1, Mxd3, Rps3a1, Grk2, Nop16, Ntpcr, Ppp1r18, Btla, Ext2, Tmem229b, Rab1b, Zfp512b, Mrpl33, Bcl6,
Fam20a, Gmfg, Icam1, Tsn, Copg2, Isoc1, APOBEC3H, Tmem268, Tubb4a, Uqcr11, Dok2, Stard4, Gusb, Erp29, Cd244a, Ndufb3, Rps27a, Rasgrp4, Ids, Slc13a2, Golm1, Acly, HLA-DMA, Tpm4, H3-3A,
Prpf18, Ap2a2, Otulinl, Rp2, Vps53, Xxylt1, Psmb8, Prc1, Rps13, Necap2, Idh3a, Lpar5, Sod3, Arln, Cd38, Inpp5d, Ptpa, Micos10, Chd9, Timm50, Dnajc7, Jpt1, Glrx, Nrros, Madd,
Cep131, Ncf1, Pigt, Ndufs2, Zfp207, Cbfb, Agtrap, Pigk, Pik3r6, Qrsl1, Actn1, Galk2, Itpr2, Lman2, Rmnd5b, Ap1s1, Tnfrsf1a, Cd1d1, Asap1, EIF2S3, Mrpl23, Sbk1, Map3k5, Col6a1, Vars1,
Dennd1c, Cysltr1, Man2b2, Pi16, Cab39l, Snrnp200, Elac2, Ube2q1, Susd4, Efhd2, Dock5, Metap2, Ptpn18, Atp5pb, Fancl, Plcg2, Slc7a5, Ctsh, Asf1b, Serpinb2, Lrp5, Cdc14a, Ccdc88c, Cd276, Smdt1,
Zfp414, Aif1, Clns1a, Itpripl1, Mrps25, Ndc1, Cep250, Colgalt1, Ppp2r5c, Armc5, Apex1, Fgfr1op2, Wdr6, Sri, Pex19, Rnf34, Col15a1, Nup210, Slc16a6, Sulf2, Il18r1, Ncor2, Dok3, Polr1d, Lypla1,
Txndc5, Tbc1d2b, Hcls1, Comt, Atp5f1b, Arpc3, Fmc1, Nsmaf, Mfsd2a, Ttyh3, Rpl11, Ctnna1, Qng1, Erh, Ccnd2, Eif4e3, Rnf26, Ivns1abp, Hip1, Neurl3, Rcsd1, Btf3, Cfp, Gsdme, Mmp14,
Rac1, Abhd17a, Col5a1, Ddx21, Tmem18, Nanos1, Pik3r3, Bdh1, Pdlim2, Spint2, Mlec, Slc30a7, Ptprc, Lfng, Slc25a17, Xpnpep1, Ly6e, Thyn1, Acap1, Plp2, Itgb5, Ikzf1, Sh2b3

Gene list: GSE125157 1 V 0 PICEATANNOL MOUSE
Study: GSE125157
